# CRCGN014_HEPG2_24H:F04

Organism: Homo sapiens
Source: Harmonizome dataset Carcinogenome Chemical Perturbation Carcinogenicity Signatures
Set type: small molecule perturbation
Association: gene-small molecule perturbation associations by differential expression of gene following small molecule perturbation
Measurement: gene expression by L1000 assay

ethyl alcohol 42.4 um perturbation at 24 h in HEPG2 (Carcinogenome)

Increased expression (17):
- NUDT9 (nudix hydrolase 9)
- CARMIL1 (capping protein regulator and myosin 1 linker 1)
- HERC6 (HECT and RLD domain containing E3 ubiquitin protein ligase family member 6)
- CEBPD (CCAAT enhancer binding protein delta)
- UBQLN2 (ubiquilin 2)
- GPATCH8 (G-patch domain containing 8)
- PPARG (peroxisome proliferator activated receptor gamma)
- SOCS2 (suppressor of cytokine signaling 2)
- ABCC5 (ATP binding cassette subfamily C member 5)
- P4HTM (prolyl 4-hydroxylase, transmembrane)
- GPER1 (G protein-coupled estrogen receptor 1)
- NFKBIA (NFKB inhibitor alpha)
- CCDC86 (coiled-coil domain containing 86)
- DDIT4 (DNA damage inducible transcript 4)
- KCNK1 (potassium two pore domain channel subfamily K member 1)
- RRS1 (regulator of ribosome synthesis 1)
- CD40 (CD40 molecule)

Decreased expression (18):
GDF15, ZNF586, LSM5, MRPS2, CD320, HACD3, SLC25A13, HERPUD1, LDHD, PTPRK, SLC7A5, ZMIZ1, CTNNAL1, TRIB3, ERBIN, INPP1, EIF5, RPS5
